Organism: Homo sapiens
Source: DSigDB
Evidence: expression signature from Connectivity Map microarrays

Down in HL60 cells (2):
GINS4 RNF125

Up in HL60 cells (1):
ANP32A

Compound: gallamine triethiodide
